Silenced gene: SH3PXD2A
Species: Homo sapiens
Database: CM4AI KOLF21J CRISPRi Gene Perturbation Atlas, Harmonizome

Up-regulated genes (242):
ABCG8, ACADL, ACER1, ADAM29, ADAMTS15, ADRA1B, ADRB2, AKNAD1, ALPG, AMBRA1, ANKRD55, ANXA2R, ANXA7, AP1B1, APOH, APOL1, AQP6, ARSF, ASTL, ATOH1, ATPAF1, BCO1, BRINP3, BTN1A1, C11orf65,
C11orf91, C13orf46, C1QL3, C20orf144, CABCOCO1, CABP7, CARD6, CAV3, CCDC187, CCDC33, CCDC70, CCR6, CD96, CDC20B, CDCP2, CELA2A, CER1, CERKL, CFAP299, CHRM2, CIMAP1D, CLN3, CPLX1, CPSF4L, CRX,
CSTPP1, DAND5, DCDC2C, DDC, DES, DNAAF19, DNMT3B, DUSP1, EDAR, EFCC1, EIF2B1, EIF2S3B, ENTPD8, EREG, EXTL1, F2, FADS6, FAM178B, FAM221B, FAM91A1, FCRLA, FGF10, FGF17, FGF21, FGFBP2,
FLVCR2, FNDC3A, FOLR1, FPGT, FPR1, FPR2, FXYD2, GGTA1, GOLGA6A, GPR22, GPR78, GSTT2, H2AC6, H3-5, HMX2, HNF1A, HPX, HRH4, HSD17B13, HTRA4, IBSP, IER2, IER5L, IGSF10, IMPG1,
INPP1, IRF4, IRX1, ISCA1, IVD, KANK4, KCNE5, KCNV1, KCNV2, KLF2, KLHL1, KLHL7, KLK9, KRTAP5-11, LAMB4, LCN12, LCT, LEPR, LOXHD1, LPO, LRRC38, MAEL, MGP, MLC1, MPL,
MSMP, MYEOV, MYH13, MYH15, MYL3, NANOS3, NDP, NFIX, NKD2, NKX6-2, NLRP10, NLRP7, NPB, NRSN1, OCSTAMP, OIT3, OPRL1, OR10A4, OR10A6, OR2L2, OVOL3, PAX4, PCDHGA3, PCDHGB3, PDCD1,
PDE1B, PDE4D, PDF, PDK3, PDZRN4, PENK, PIWIL3, PKD2L1, PLVAP, PRDM7, PRG2, PRPH, PRPS2, PRR4, PTPN22, PTPRQ, QSOX2, RABEP1, RAPSN, RAVER2, RGPD3, RHOXF1, RIMBP3C, RLBP1, RNF39,
RNPEP, RPS6KA4, RS1, RSPH9, RSPO3, SAMD11, SEC31A, SERPINA11, SERPINB7, SF3B5, SIGLEC7, SLA2, SLAIN2, SLAMF6, SLC17A4, SLC22A16, SLC2A5, SLC4A5, SLC6A18, SLFN11, SLX1B, SNX32, SPIDR, SRL, STING1,
STX8, SUN3, SYNPO2, TAL2, TAS2R43, TAS2R46, TBPL2, TCERG1L, TCF19, TCF21, TCF23, TDRD10, TEKT2, TEKT5, TEX15, TEX48, THPO, THSD1, TLE6, TM2D1, TMC2, TMC3, TMEM100, TMEM40, TPTE,
TRAF3IP3, TSPAN1, TSPAN19, TUBA3D, TUBA3E, UGT2A1, USP27X, VSIG10L2, WDR93, WFDC8, WFS1, ZDHHC21, ZFP92, ZFPM1, ZNF208, ZNF441, ZNF579
